Set: Gata6-As1 Gata6 Modulate Endoderm GSE143499 1
Species: Mus musculus
Database: Enrichr library RNAseq Automatic GEO Signatures Mouse
Study: GSE143499
Set type: genes differentially expressed between conditions of a GEO RNA-seq study

Up-regulated or higher (250):
Alg3, Rorb, Unc5d, Gprc5b, Rnd3, Itga3, Asic2, Cald1, Tpd52, Cyp2s1, Hspa8, Tjp2, Sorl1, Ntng1, Id2, Gm14935, Dok5, Nts, Dipk2a, Magi2, Tnik, Syt7, Polr1b, Glb1l2, Polr3g,
Galnt3, Foxo1, Chml, Sertad4, Rbm47, Tnmd, Gm4617, Epb41l4b, Gsdma, Slc22a23, Cdkn1a, Gm3687, Pth1r, Chn1, Epn3, Scnn1a, Prps2, Lrfn5, Tshz3, Ddx6, Lrp4, Mtcl3, Cpne4, Dact1, Ptprz1,
Pmel, Tbc1d8, Chst2, Slc16a2, Gm38393, Snrpn, Sel1l3, Drg1, Frem2, Zfp36l2, Plbd1, Unc13a, Sephs1, Slc7a8, Cavin1, Pax5, Prss12, Fam131b, Ryr1, Has3, Vat1l, ADSS, Bahd1, Epha1, Wdr12,
Igdcc3, Ccnd1, Iqgap2, Hcn4, Dusp6, Ugt8a, Pou5f1, Pls3, Abtb3, Tkt, Iars1, Cbln1, B3gnt7, Gm18980, Ephb1, Tbc1d4, Usp32, Mob3b, Ebf2, Pcdhac2, Mak16, Tmsb4x, Gfpt2, Plxdc2, Add2,
Spry4, Grm4, Ppp3ca, Nefl, Bmpr1a, Igfbp7, Mdn1, Rrp12, Hk1, Sulf1, Jmjd1c, Timp4, Enho, Unc5b, Kif5a, Dclk1, Phlda3, Rgs2, Prom2, Gpm6b, Gap43, Id3, Rpf2, Sox2, Nanog,
Nefm, Vash2, Gm6089, Syt6, Jarid2, Nav2, Lmo4, Actg2, Ppp2r2b, Pik3r1, Ctbp2, Dpysl2, Arfgef1, Kdr, Sfrp2, Syt1, Sox9, Inpp5d, Tars1, Foxd3, Tlcd3b, Mtcl1, Mad2l2, Ckmt1, Phlda1,
Adcy2, Edil3, T, Vsnl1, Wnt3, Hcn2, Skor2, Tenm4, Bcl11a, Pgbd5, Crmp1, Cxxc5, Fgf1, Plk2, Slc1a3, Sat1, Sema6a, Gm14676, Vcan, Pygl, Phc1, Ddah1, Camkv, Cav1, Olfml3,
Zdhhc22, Gm7694, Nkain1, Hmgb3, Csmd2, Cyfip2, Cdh11, Adamts19, Samd4, Ppip5k1, Fkbp14, Camk2n2, Nfe2l3, Gna14, Grm6, Cdk14, Ret, Lamc1, Nrarp, Dysf, Thbs2, Hs3st5, Klf10, Grin2d, Frmpd3,
Gldc, Dnmt3c, Pakap, Scara3, Gpr50, Ppm1e, Grk5, Adcy8, Mafb, Ago1, Scnn1b, Cd9, Pdgfa, Lingo1, Igsf9, Usp25, Sgk1, Stc2, Nudcd1, Mmp9, Itga6, Spsb4, Hk2, Nmrk2, Irf2bpl,
Zbtb7b, Prdm5, Kcnn2, Etl4, Nucleolin, Tcf4, Trpm3, Kbtbd8, Ugp2, Hivep2, Terf1, S100a10, Gata2, Mmp24, Mat2a, Ankrd13b, Dpysl5, Efnb2, Hycc1, Smpdl3b, Bnc2, Scg3, Slc2a1, Fmn1, Plekha2

Down-regulated or lower (250):
Arhgap42, Slc25a13, Atpaf2, Cpe, Ankdd1a, Fbxo34, Gsc, Rxrg, Sorcs1, BC023829, Nfkbia, Camk2d, Ptgr1, Fhod1, Kif13b, Plrg1, Sfrp1, Odad2, Brsk1, Gm5881, Ppfibp1, Sh3bp5, Hook3, Fgf17, Celf2,
Macroh2a3, Col5a1, Apc, Sox5, Tbr1, Amhr2, Mllt3, Dcaf5, Tenm2, Pde10a, Dlc1, Wls, Ctsz, Arhgef4, Fam20a, Stc1, Col9a2, Col4a2, Atp6v1b2, Nherf1, Klf8, Tut4, Fez1, Lzts1, Eya2, Mdk,
Adamts18, Lrig3, Gata6, Tdrd7, Fam124a, Otx2, Cyp27a1, Mme, Fam135b, Lifr, Rtn4rl1, Dpysl3, Pcdh7, Col4a6, Gabarapl1, Mkrn1, Nuak1, Fkbp9, Clgn, Sema3e, Shisal2b, Pik3r5, Flnb, Rab17, Serhl,
Btbd3, Dscam, Setd7, Prex1, Itga5, Enc1, Eda, Dgat2, Dync1i1, Cntnap2, Slitrk2, Cacnb3, Gpr108, Dennd5b, Manea, Mlxipl, Skida1, Ntn4, Sox17, Klf6, Anks1b, Colec12, Mrpl9, Fzd8, Hand1,
Cntn4, Wdr44, Gpsm1, Mib2, Vwf, Castor2, Ahnak, Magi3, Pdcd4, Isl1, Clstn3, Inpp4a, Fermt2, Steep1, Ptpn5, Man1a, Col4a5, Cnga4, Ttc3, Prdm1, Kif26a, Grem2, Bcl7c, Lrig1, Vim,
Lamb2, Tnfrsf21, Tbx3, Zdhhc2, Bmp2, Zfp280d, Palld, Ndrg4, Septin5, Pde4dip, Vat1, Gtf2i, Me2, Nme4, Col5a2, Lhx1, Elmo1, Ror2, Rora, Reln, Cnnm4, Col4a1, Msn, Mfap4, Lrrn1, Hnf1b,
Rbm24, Arhgap28, Kit, Slc7a6, Prkch, Gnal, Ash2l, Dact2, Serpinb9e, Daam1, H1f0, Sh3rf1, Prmt2, Bace1, Clvs2, Myo1b, Map1b, Pomgnt1, Trmt44, Gpc4, Ccn2, Dusp4, Sema5b, Hhex, Col9a3,
Col23a1, Slc9a5, Rragb, Erbb4, Sema6d, Dennd2a, Nlgn2, Mccc1, Dlk1, Ackr3, Btg2, Anxa6, Cldn11, Fbln5, Peg10, Fzd2, Socs3, Tln2, Gata3, Upk1b, Aldh1a3, Myo3a, Maged2, Plce1, Neb,
Sfrp4, Agl, Kcnh8, Kirrel3, Unc80, Npr1, Zdhhc8, Dchs1, Rhobtb3, Gpsm2, Ttc7b, Arl4d, Fam184a, Agps, Fignl2, Actn3, Hs6st1, Entpd4, Plpp4, Fmn2, Gatm, Prkd1, Dio3, Calm3, Gramd1b,
Mertk, Nbl1, Foxa2, Plxna2, Trpc4, Smarcd3, Pdia5, S1pr3, Axin2, Hs6st3, Fbln1, Nrp1, Nrp2, Ntn1, Cxcr4, Asxl1, Foxa1, Pkp2, Unc79, Cdh2, Dscaml1, Cap2, Atp8a1
